# Trametinib (DMSO_HS-578T

Organism: Homo sapiens
Source: Harmonizome dataset Tahoe Therapeutics Tahoe 100M Perturbation Atlas
Set type: drug perturbation
Association: gene-drug perturbation associations by differential expression of gene following drug perturbation
Measurement: gene expression by RNA-seq

Trametinib (DMSO perturbation in HS-578T cell line (Tahoe Therapeutics)

Increased expression (100):
COL6A3, MT2A, FN1, SERPINE1, PSD3, VEGFA, CALR, PABPC1, ARRDC3, KCNMA1, PRELID2, UBR5, HNRNPA2B1, SMAD3, GANAB, PAPPA, RNF220, ENO1, KLF7, ZNF292, SPAG9, FTH1, GOLGA4, ATP13A3, HLA-A,
NAV2, HSP90AB1, GAPDH, PTMA, LOXL2, DHRS3, IFI6, TRIO, CSF1, HIP1, SHB, IGFBP7, SLC6A6, ESYT2, PDE10A, SOCS5, EEF2, FLNB, LHFPL2, ABLIM3, SPTBN1, ARL6IP1, ADM, SVIL, SEMA3C,
MT1X, FMNL2, TMEM65, HYCC1, ZBTB20, WSB1, C1GALT1, PPFIBP1, SLC25A37, GYS1, NCOR1, TRIM33, EIF1, CAMTA1, TNIP1, ARHGEF10, ANGPTL4, UTRN, RPS2, LNPEP, MRPS6, FAT1, SUPT5H, HNRNPU, MED13L,
PPP1R15A, B2M, TOP2A, FAM20C, ECT2, ALCAM, CANX, MSL1, RPL12, DNM2, GRID1, HNRNPA1, RBPJ, AGPAT5, EEF1G, RPS19, KIF1B, HILPDA, CENPF, KMT2C, HPS3, FNBP1L, MARCKS, LIMCH1, SH3PXD2B

Decreased expression (100):
IGFBP3, NDRG1, COL1A1, GBE1, FBN1, INHBA, VIM, HSPA5, SPARC, TMSB10, CADM1, ASPH, CALD1, STC1, EXT1, IER3, TPM4, ADAMTS6, NKAIN3, CDH13, TIMP3, EGR1, DCBLD2, SDC2, TMEM158,
PDLIM5, SEMA5A, CLMP, RIGI, ITGA2, HMGA2, MBNL1, GNB1, CALU, SOD2, TIMP1, COL1A2, VCL, ASAP1, SEC24D, POTEF, ACTG1, RND3, IARS1, PNRC1, ST3GAL1, ANKRD28, PDE4D, ZC3HAV1, RAB2A,
CSDE1, ZSWIM6, TMSB4X, CLIC4, OXR1, GLIS3, RAB7A, OSMR, ABI3BP, DPYD, CCDC80, SLC4A7, YWHAZ, ABL2, COL6A2, VDAC1, TSC22D2, GARS1, ACTN1, IFIT3, SP100, CXCL8, COL5A1, BNC2, ZNF644,
LAMC1, ANKRD11, RAP1B, GBP1, RPS24, CTNNA1, JARID2, RABGEF1, IL6ST, ATRX, LRRFIP1, PHLDB2, SORBS2, NREP, MTPN, AGAP1, CLINT1, PALLD, LMAN1, FSTL1, NAV3, SRRM2, COL3A1, ERO1A, NFKB1
